Set: Runx1Δ Kit Cd105 Cd16 GSE81421 1
Species: Mus musculus
Database: Enrichr library RNAseq Automatic GEO Signatures Mouse
Study: GSE81421
Set type: genes differentially expressed between conditions of a GEO RNA-seq study

Up-regulated or higher (250):
1110032F04Rik Abca2 Abl2 Acot6 Acsf3 Acvr1 Adgrg7 Ajm1 Aldh5a1 Ankrd6 Ano8 Apex1 Apobr Aqp11 Por Arhgef2 Arid5b Arpp21 Asb16 Atad3a Atg9b Atp1b2 Avpi1 BC037034 Bcr
Btn1a1 Btnl9 Bzw2 C5ar1 Ca7 Cadm3 Card6 Castor1 Ccno Cd244a Cd63 Cers5 Cers6 Chrna5 Cib2 Clcn5 Clic3 Cluh Cmtm7 Csrp3 Ctsc Cyfip2 Cyp11a1 Dctd Disc1
Dmpk Dnmbp Dnmt3b Dock10 Dock8 Dpp4 Efr3b Elac1 Elf4 Elovl4 Emx2 Enpp5 Entpd5 Entpd6 Ephb6 Eps8l3 Esyt1 Etv5 Evi2a Faah Faap100 Fads2 Fam107b Fgd1 Frmd6
Fut7 Fyn Gab2 Garem2 Gfpt2 Ggct Gm12168 Gm14304 Gm37240 Gnptab Gpatch4 Gpr155 Grwd1 Gzmb Hadh Hes1 Hesx1 Hhex Hkdc1 Hpdl Hsd17b1 Hsf2 Hspb1 Iffo1 Ifi30
Ifngr1 Ift43 Ikzf1 Il12rb2 Il21r Il6 Impdh1 Ipo4 Irag1 Irak3 Itgb3 Itk Itpkb Itpr3 Kcnab2 Kcnj5 Kctd11 Kdsr Klhl5 Lclat1 Lfng Lif Lmnb2 Lmo4 Ltbp4
Ly6d Macroh2a1 Man2a1 Map3k5 Map4k1 Map4k4 Mapkapk3 Marveld1 Mblac2 Lpcat4 Metrnl Mfge8 Mia2 Mical1 Mindy1 Mlec Morc1 Msrb3 Msto1 Myo18a Myo1g Naaa Nagk Nbeal2 Nceh1
Ncs1 Neb Nexn Niban1 Nle1 Nol6 Npl Nr4a2 Nrros Ntng2 Id3 Osbpl3 P2rx4 Paqr7 Paqr8 Parp1 Pcdh1 Pcsk6 Pdzph1 Per2 Perp Pi16 Pigx Pip5k1c Pitpnm2
Polr3e Prrc1 Prrt4 Psen2 Ptpn13 Qtgal Rab27a Rapgef2 Rassf3 Rassf5 Rcn1 Rcbtb1 Reep1 Reep2 Rhbdd2 Rhobtb2 Rassf4 Ripor1 Rnpep Rogdi Rom1 Rrp15 Rrp9 Scin Sec24d
Sema4c Sgcg Sh2b1 Sh2d3c Shmt1 Sir2l1 Slc18a2 Slc22a3 Slc2a6 Slc35c1 Slc39a14 Slc7a6 Slc7a8 Slc8a1 Smad1 Sos1 Sox4 Spata21 St14 St6galnac5 Sting1 Stx3 Syde2 Syngr2 Synpo2
Sytl3 Tent5a Tes Tfap4 Timcc Tmem123 Tmem150b Tmem38b Tnf Tnfrsf18 Top1mt Lcp1 Trbv13-2 Trim13 Trim47 Trpv2 Ttyh2 Tuba8 Usp20 Vwa8 Zdhhc8 Zfp704 Zfp706 Zmynd19 Zyx

Down-regulated or lower (250):
4930523C07Rik, 4930550C14Rik, AB124611, Abat, Abca3, Abcb4, Abtb1, Ache, Acmsd, Adam10, Adcy6, Add2, Adipor1, Adora2a, Ahnak2, Alas2, Ank1, Ankrd33b, Ankrd9, Apol11a, Arhgef40, Arl2bp, Arnt, Arrb1, Art4,
Arvcf, Asap2, Atg2a, Atosb, Atp13a2, Atp2a3, Atp2b4, Atp6v0a1, Atp6v1e1, Atp7b, B4galt1, Bmp2k, Bsdc1, Btf3-ps11, C330018D20Rik, Calcoco1, Capn5, Carhsp1, Cc2d2b, Ccdc9b, Cd24a, Cd59a, Cdc42ep2, Cdkn1b, Cldn13,
Cmas, Col5a1, Cpeb4, Cpox, Csf2rb2, Cxcr1, Daam1, Dcaf6, Dclk2, Ddit3, Dennd2c, Dennd6a, Derl1, Dgkz, Dnajb2, Dok3, Draxin, Ehd2, Entpd3, Epb42, Ermap, F2rl2, Fam53a, Fbxo4, Fech,
Fgfr1, Fhdc1, Ftdc2, Gadd45a, Gan, Gbp2, Gbp7, Glrp1, Gm9057, Gm9821, Gp5, Gp9, Gpr146, Grap2, Grina, Gypa, Hba-a1, Hbb-bs, Hbb-bt, Hdac11, Hemgn, Herc6, Hpf1, Hpn, I830077J02Rik,
Ifngr2, Ift80, Il1r1, Insyn1, Irak2, Irf1, Itgb2, Jmy, Kash5, Kcnd1, Kif2a, Lmo2, Man1a, Map3k6, Mapt, Marchf3, Mboat2, Mettl27, Mindy3, Minpp1, Mknk1, Mkrn1, Mllt3, Mob3c, Mst1,
Mxd1, Mxi1, Mylip, Mylk3, Narf, Nck2, Nfkb2, Nipa1, Noct, Notch3, Nppc, Nqo1, Nrip3, Nt5c3, Olfm1, Orc5, Ormdl3, Otub2, Pak6, Parp14, Parvb, Pcdh7, Pck2, Pcmtd2, Pde4a,
Pdlim7, Pheta2, Picalm, Pik3r1, Pim1, Pip5k1b, Pkd1l2, Pkhd1l1, Pla2g4c, Plek, Plvap, Plxdc1, Plxnc1, Polg, Polm, Popdc2, Ppm1b, Mbp, Prxl2a, Pwwp3a, Qtman, Rabgap1l, Rabgef1, Ralgapa2, Ranbp10,
Retreg2, Rfk, Rhag, Rufy4, S100a6, S1pr1, Scn1b, Sla, Septin1, Serinc2, Serinc5, Serpinb6b, Serpinb9, Serpine1, Sgms1, Sh3bgrl2, Slc16a10, Slc22a23, Gda, Slc38a5, Slc41a3, Slc43a3, Slc4a1, Slfn14, Soat2,
Sox6, Sp140, Sp4, Specc1, Spry1, Sptb, St3gal5, St3gal6, St7, Stx2, Syne1, Tars3, Tbxas1, Tent5c, Tfr2, Tfrc, Tgm2, Tlcd4, Tmcc2, Tmem140, Tmprss6, Tnfrsf13c, Tnfrsf14, Tnfsf14, Tpst2,
Treml1, Treml2, Trib3, Trim10, Trim58, Trp53inp1, Tspan32, Tspan33, Tubb1, Txnrd2, Uba7, Ube2h, Ufsp1, Uros, Usp33, Usp45, Wdr13, Wipi1, Xk, Ypel2, Ypel3, Ypel4, Zbtb46, Zfand4, Zfpm1
